Entrectinib_NCI-H2030
Homo sapiens, Harmonizome dataset Tahoe Therapeutics Tahoe 100M Perturbation Atlas

Entrectinib perturbation in NCI-H2030 cell line (Tahoe Therapeutics)

Set type: drug perturbation
Association: gene-drug perturbation associations by differential expression of gene following drug perturbation
Measurement: gene expression by RNA-seq

Increased expression (100):
FTH1, VIM, SCD, AKAP12, PDE4D, MT2A, STC1, FDPS, PYGL, IGFBP3, HMGCS1, NEBL, IDI1, PITPNC1, DOCK5, FTL, GBE1, IBTK, EDIL3, ACSS2, SRRM2, CYP24A1, KIAA0319, P4HB, MUSK,
SQLE, SNX14, PFN1, IGF2, GLG1, FADS2, IER3, ARHGAP26, ENO1, KTN1, CITED2, UBASH3B, SOX4, MSN, NBEAL1, NPC1, ACLY, ANKRD12, COXFA4L3, CFDP1, RPL3, RABGEF1, ANGPTL4, ZBTB20, TOP2A,
SOAT2, MYH9, UBE4B, CUX1, S100A11, ATXN1, HM13, MCL1, BPTF, MAP3K20, SREBF2, CYP51A1, XDH, EGFR, TGM2, FDFT1, PACS1, SHANK2, AGAP1, SRSF4, CMIP, FBXO27, PFKP, CCL5, ITGA6,
LMNA, IL6, EPAS1, TENT5A, AP3B1, KCNMA1, TMF1, P3H2, FOS, ZMYND8, P4HA1, CDCP1, ACTR2, RAB6A, MYO1E, IGFBP4, ITGAV, MVD, MKI67, TANC2, HLA-B, GOLGB1, BRD2, MGAT5, CENPF

Decreased expression (100):
- HSPA5 (heat shock protein family A (Hsp70) member 5)
- HSP90AA1 (heat shock protein 90 alpha family class A member 1)
- HSP90B1 (heat shock protein 90 beta family member 1)
- GAPDH (glyceraldehyde-3-phosphate dehydrogenase)
- ZFAND3 (zinc finger AN1-type containing 3)
- MKLN1 (muskelin 1)
- AP2B1 (adaptor related protein complex 2 subunit beta 1)
- RBM39 (RNA binding motif protein 39)
- CRIM1 (cysteine rich transmembrane BMP regulator 1)
- HNRNPC (heterogeneous nuclear ribonucleoprotein C)
- APP (amyloid beta precursor protein)
- SLC2A3 (solute carrier family 2 member 3)
- PTK2 (protein tyrosine kinase 2)
- HNRNPA2B1 (heterogeneous nuclear ribonucleoprotein A2/B1)
- TFPI2 (tissue factor pathway inhibitor 2)
- TXNRD1 (thioredoxin reductase 1)
- GRAMD1B (GRAM domain containing 1B)
- ITGB1 (integrin subunit beta 1)
- RAD21 (RAD21 cohesin complex component)
- USP3 (ubiquitin specific peptidase 3)
- PM20D1 (peptidase M20 domain containing 1)
- CYRIB (CYFIP related Rac1 interactor B)
- EIF3H (eukaryotic translation initiation factor 3 subunit H)
- ACTG1 (actin gamma 1)
- TMSB10 (thymosin beta 10)
- WDR43 (WD repeat domain 43)
- ARIH1 (ariadne RBR E3 ubiquitin protein ligase 1)
- RTN4 (reticulon 4)
- PARD3 (par-3 family cell polarity regulator)
- PLOD2 (procollagen-lysine,2-oxoglutarate 5-dioxygenase 2)
- RPS4Y1 (ribosomal protein S4 Y-linked 1)
- ANKRD11 (ankyrin repeat domain 11)
- TRA2A (transformer 2 alpha homolog)
- PUM2 (pumilio RNA binding family member 2)
- PDLIM5 (PDZ and LIM domain 5)
- PPP2R2A (protein phosphatase 2 regulatory subunit Balpha)
- RPL23 (ribosomal protein L23)
- YWHAE (tyrosine 3-monooxygenase/tryptophan 5-monooxygenase activation protein epsilon)
- NOP58 (NOP58 ribonucleoprotein)
- RPL19 (ribosomal protein L19)
- TRIO (trio Rho guanine nucleotide exchange factor)
- RHEB (Ras homolog, mTORC1 binding)
- ASPH (aspartate beta-hydroxylase)
- SLC7A11 (solute carrier family 7 member 11)
- ENAH (ENAH actin regulator)
- NEDD4L (NEDD4 like E3 ubiquitin protein ligase)
- TBL1XR1 (TBL1X/Y related 1)
- PUM1 (pumilio RNA binding family member 1)
- ELL2 (elongation factor for RNA polymerase II 2)
- ADAM9 (ADAM metallopeptidase domain 9)
- YBX3 (Y-box binding protein 3)
- ZNF207 (zinc finger protein 207)
- ERO1A (endoplasmic reticulum oxidoreductase 1 alpha)
- JAK1 (Janus kinase 1)
- DYRK1A (dual specificity tyrosine phosphorylation regulated kinase 1A)
- HIF1A (hypoxia inducible factor 1 subunit alpha)
- CHN1 (chimerin 1)
- SMURF2 (SMAD specific E3 ubiquitin protein ligase 2)
- YBX1 (Y-box binding protein 1)
- EIF1 (eukaryotic translation initiation factor 1)
- EWSR1 (EWS RNA binding protein 1)
- MARCHF6 (membrane associated ring-CH-type finger 6)
- OLA1 (Obg like ATPase 1)
- UGCG (UDP-glucose ceramide glucosyltransferase)
- NFAT5 (nuclear factor of activated T cells 5)
- SPRED2 (sprouty related EVH1 domain containing 2)
- RBM33 (RNA binding motif protein 33)
- RHOA (ras homolog family member A)
- MTMR3 (myotubularin related protein 3)
- PAWR (pro-apoptotic WT1 regulator)
- ZNF644 (zinc finger protein 644)
- SPAG9 (sperm associated antigen 9)
- ZFR (zinc finger RNA binding protein)
- FNBP1L (formin binding protein 1 like)
- RPL4 (ribosomal protein L4)
- THSD4 (thrombospondin type 1 domain containing 4)
- ANXA2 (annexin A2)
- MORF4L1 (mortality factor 4 like 1)
- NAP1L1 (nucleosome assembly protein 1 like 1)
- LPP (LIM domain containing preferred translocation partner in lipoma)
- SEMA3C (semaphorin 3C)
- WAC (WW domain containing adaptor with coiled-coil)
- CUL3 (cullin 3)
- MTF2 (metal response element binding transcription factor 2)
- ZNF292 (zinc finger protein 292)
- SEMA3A (semaphorin 3A)
- ECT2 (epithelial cell transforming 2)
- RERE (arginine-glutamic acid dipeptide repeats)
- KIF5B (kinesin family member 5B)
- FGD6 (FYVE, RhoGEF and PH domain containing 6)
- SRGAP1 (SLIT-ROBO Rho GTPase activating protein 1)
- KHDC4 (KH domain containing 4, pre-mRNA splicing factor)
- PDIA6 (protein disulfide isomerase family A member 6)
- PSMC6 (proteasome 26S subunit, ATPase 6)
- AGO2 (argonaute RISC catalytic component 2)
- SMAD2 (SMAD family member 2)
- GNAS (GNAS complex locus)
- DENND4A (DENN domain containing 4A)
- EIF3E (eukaryotic translation initiation factor 3 subunit E)
- AK1 (adenylate kinase 1)
